Organism: Mus musculus
Source: Enrichr library Disease Perturbations from GEO
Set type: genes differentially expressed in disease samples or models against controls
Resource: http://www.ncbi.nlm.nih.gov/geo/

Up-regulated or higher (270):
Trp53inp1, Igf1, Ciao2a, Rps29, S100a11, Htra1, Cldn4, Nxpe4, Id2, Ubb-ps, Sptssa, Zg16, Oaz1, Tmsb10, Igkv6-23, Eif4g2, Col1a2, Psme1, Mcpt2, Lpl, Gdpd3, Ptgr1, Rps12, Nme2, Saa3,
Mt4, Rnf149, Taf9-ps, Krt7, Pglyrp1, Atp6v0c, Col18a1, Gm2710, Xbp1, Eif5a, Tgm2, Gm3150, Reg3g, 1110038B12Rik, Tma7, Rpl17-ps9, LOC100504949, AW112010, Defa-rs2, Spink4, Prdx2, Slc30a2, Gm4076, Plet1, Idi1,
Hnrnpk, Cfl1, Slc12a2, Pabpc1, Slc25a4, Cxcl2, H2az1, H2-L, Ifitm3, Psma3, Pla2g2a, Igkv6-15, Fat1, Mgst2, Vdac2, Gpx2, Idh1, S100a6, Rplp0, Hmgn1, Pnliprp2, Ly6e, Tyrobp, Tmsb4x, Rpl3,
Rpl27a, Gm19579, Pbsn, Igfbp4, Mcpt1, Myl12a, Atp5mc3, Ighg, LOC100044627, Gsdmc4, Mir22hg, Nfkbia, Basp1, Rps11, Rps27l, Itln1, Mmp7, Wfdc18, Romo1, Tmem176a, Hmgcs1, Rpl37rt, Ddit4, Tuba1a, Tgm4,
Morf4l1-ps1, Eef1a1, Psme2, GM19420, Iglc2, Rdh10, H3f3b, Mzb1, Atp8b1, Aspa, Manf, S100a8, Hnrnpab, Notum, Ighg1, Adamdec1, Apoe, Eef1b2, Eif1, Psmb4, LOC100503721, Ran, Jchain, Pisd-ps1, Rpl39,
Dynlt1a, Igkv6-20, Col1a1, Igh-VJ558, Fabp2, Rbm3, Tpm4, Phlda1, Gm13430, Rplp1, Gstp1, Rps20, Ptn, Reg4, Acat2, Lyz2, Grem1, Rps15a, Fxyd3, Ftl1, Ssr3, Cdk2ap1, Hmgn2-ps1, Lyz1, Gm12191,
Bhlhe40, Wif1, Akr1a1, Tomm20, Rbbp7, C4b, Cd24a, Igkv9-120, Itm2c, P4hb, Ecscr, Malat1, Vim, Mmp13, Rps13, C3, Sec11c, 9530002B09Rik, Abcc4, Myl7, GM3601, Ubc, Svs4, Ccn3, Gstm5,
Defa5, Ifi27l2b, Coxfa4, Mmp10, Psmd14, Pnliprp1, Erdr1x, Ighm, C1qa, H2-Ab1, Slpi, Tuba1b, Srsf6, Pls3, Rpl7, Grn, Cd74, Ppia, Fth1, Txndc5, Bgn, Defa29, Svs5, Marcksl1, Gm11847,
Ctse, Ctsh, LOC433053, Muc2, Hoxa9, Dsp, BC094435, Csf1r, Serp1, Rps2, H2-Aa, Agr2, Defa31, AY761184, Lcn2, Smpx, Defa15, Ctsd, Mpeg1, Ube2e1, Slfn4, Snrpe, Igkc, Rps28, Cyba,
Morf4l2, Ywhaz, Tmem176b, H2-Q7, Vcp, Defa4, Rps21, Defa-rs12, Fn1, H2-T23, Rhoj, Igkv12-46, Pex39, Clu, Cnn3, Hmgb1, Dad1, Igfbp5, Rps27a, Igkv8-30, Ptma, Prom1, Selenos, Srgn, Retnlb,
Insig1, Cstb, Prdx1, Ccl8, S100a9, Defa-rs10, Defa24, Calm1, B2m, Rpl13a, Igkv15-103, Skp1, Rpl22l1, Ifitm2, Lgals1, Ifitm1, Glo1, Cct2, Lamp2, Reg3b

Down-regulated or lower (330):
Gstt1, Ifit1bl1, Ccng2, Rps15, Atp5pf, Ywhab, Prss32, Atp1b1, Cela1, Rpl10a, Hoxb13, Tstd1, Fam3b, Clk1, Ly6a, Aoc1, Gm5526, Btg2, Ahcy, Fxyd4, Sectm1b, Tent5a, Spint2, Ppargc1b, Gipc2,
Golm1, Anxa3, Phgr1, Cox4i1, Paip2, Trim31, Spink1, Slc26a3, St14, Hsd17b2, Ceacam1, Slc13a2, Cd9, Hbb-b1, Tnni1, Myl6, Eppk1, Insl5, Cept1, Col6a1, Actn4, Aldh1b1, Fcgbp, Trpm6, Hba-a2,
Sprr2a2, Micos10, Naca, Pyy, Gsdmc2, Cldn7, Cox6a1, S100g, Hsp90ab1, Cox7a2, Lgals4, Mapk13, Hpgd, Crip1, Uqcrh, Gstm1, Sowahc, Atp11b, Myl9, Immp1l, Gk, Thbs4, Slc5a3, Atp5f1c, Akr1c12,
Cox14, Pigbos1, Gvin5, Atp5me, Aqp8, Ogn, Arpc3, Mien1, Lpo, Cdc50b, Chmp5, Ggh, Dpt, Plgrkt, Rep15, Snx3, Gm12481, Ppdpf, Slc6a14, Slc26a2, Emg1, Mgat4a, Sqor, Muc17, Iqgap2,
Cldn3, Atp5mf, Fam3d, Slc25a20, Csrp2, Rnf186, Slc44a4, Bfar, Selenbp1, Ifi27, Aldob, Stard10, Ech1, Clps, Upp1, Bsg, Krt19, Ccl28, Ndufa6, Pdzk1ip1, Psenen, Ca4, Gm5485, Ethe1, Neat1,
Rpl28, Rps14, Myh11, Ces2c, Pcbd2, Rpl26, Egr1, Gda, Suclg1, Gm6788, Tspan1, Rsph3b, Krt20, Ccl6, Oas1a, Sycn, Calml4, Ugt2b34, Aqp4, Mt1, Rps19, Rab25, Ca1, Serf2, Clca1,
Aldh1a1, St6galnac6, Zfp36l1, Mrps6, Atp12a, Ly6c1, Cldn8, Acsm3, Snrpd2, Pla2g10, Npc2, Muc13, Plac8, Ang4, Tceal9, H4c3, Camk2n1, Rpl8, 1200015M12Rik, Fmo2, Hnf4a, Rarres2, Slc6a8, Prdx6, Saa1,
Serpinb1a, Abcb1a, Tgm3, Sprr2a1, Adh1, Rnase4, Gm10335, Defb45, Slc37a2, Hnrnpc, Fbxo32, Klk1b9, Ndufv3, Papss1, Scin, Cox6c, Hsd11b2, Lypd8, Atp5mj, Eno3, Anapc13, Gsto1, Ivns1abp, Atp5f1e, Ugt1a10,
Gng5, H2bc4, Agpat4, B4galt1, H2-T7, Vil1, Prr13, Rps8, Rpl18, Cd38, Dstn, Glul, 3930401B19Rik, Atp5f1d, Ndufb5, Tcim, Tff3, Slc40a1, H2ac23, Mrpl24, Sema4g, Vdr, Mrpl39, Ms4a8a, Uba52,
Gpr15lg, Rps27rt, Gm10221, Dmbt1, Clec2d, Ndufb9, Sgpp2, Tgoln1, Cdhr5, Gm4354, Pcna, Sult1b1, Foxa2, Eif4a2, Cyp2d12, Ak2, Akr1c13, A130040M12Rik, Ndufa3, Ndufa13, Hspb1, Ahcyl2, Coxfa4l3, Slc5a8, Nherf1,
Il18, Gm11545, Txnip, Id1, Arln, Maob, Ca2, Sult1d1, Hacd1, Sult1a1, Hibadh, E430024C06RIK, Mt2, Hexb, Smagp, Higd2a, Uqcr11, Tagln, Lamtor4, Ndufc1, Klk1, Nlrp6, Tspan8, Cox6b1, BC030870,
Chchd2, Krt8, Cd14, Cs, Mgst3, Abcc3, Ppp1r14d, Ckmt1, Wfdc2, Sdcbp2, Fos, Serpinb6a, Ociad2, Pigr, Tppp3, Ndufb11, Rnasel, Mrps24, Mptx1, Maoa, Gsta4, Misp, Lgals6, Hao2, Dynll1,
Postn, Tm4sf20, Rpl18a, H2bc13, Lgals3, Prss30, Acer1, Ccl21a, Clca4a, Atp5pd, Acat1, Casd1, Sparcl1, Cox8a, Sdc4, Tmem54, Myh14, Eps8l3, Ifi27l2a, Rpl36a, Itih5, Cdhr2, Gdpd1, Rpl13, Gcg,
Appl2, Bmp2, Ndufa1, Gm1123, LOC73899

Gene set: colorectal adenocarcinoma DOID-0050861 mouse GSE31106 sample 1070
Study: GSE31106
